Cytokine: OSM
Organism: Homo sapiens
Source: CytoSig, expression response to cytokine treatment

Most responsive genes, best first:
1. Up: SOCS3, IL1R1, CEBPD, JUNB, TIMP1, IFNGR1, RAB27A, LRP10, GBP2, PLSCR1, ZFP36, CASP4, IRF9, SERPINB1, AQP3, TXNIP, GADD45B, C1R, NMI, ITIH4, C1RL, KDSR, IFITM3, NAMPT, C1S, CARHSP1, STAT1, IER3, HEG1, STOM, NRP1, CPT1A, IRF1, FILIP1L, IL13RA1, GOLM1, IL1RAP, EDN1, XBP1, YBX3, ITGA2, SLC38A4, TRIP10, PIM1, EPAS1, AHR, B2M, GALNT2, PLIN3, GLRX, MVP, PLPP3, POLD4, DDX58, KLF10, KRT18, SNAPC1, SUSD6, VWA5A, COQ10B, PTS, HK2, KCNMB4, YIPF1, STAT2, OPN3, ABCC1, DUSP22, FLOT2, EDEM2, CD47, BAK1, NUCB1, SLC7A11, CTSL, EIF5A2, AGPAT2, CD9, IRAK4, MCL1, DHX32, NABP1, CSF1, IFNAR2, MT2A, LONRF1, PXDC1, PUS3, MUC1, CASP7, CAPRIN2, TMSB10, PFKFB3, TGIF1, PERP, FAM135A, EGR1, IL6ST, RRAGA, NCOA1, WSB1, COX5B, SMPD1, MLX, HK1, UPP1, DNAJB9, CTSB, KLF4, PHKA2, SDC4, YRDC, TGFB3, H6PD, MBNL2, PELI1, LIG4, JMJD6, SLC35F6, HIPK3, HYOU1, SSR4, MAK16, NARF, SLC16A5, PLEC, NDRG1, N4BP2L1, RIPK1, TUBB6, SEMA4C, SLC39A1, IFNGR2, PRR13, STK3, PVR, TMEM53, VEGFA, SLC38A2, IGFBP4, EIF3I, DRAM1, ASNS, ARID5B, TMEM185B, HBEGF, TNS1, CEP112, TSTA3, B4GALT5, CHMP1B, HIVEP2, DDX21, TMEM126B, S100A13, SYF2, TNFRSF10D, MTRR, UGCG, ACVR1B, TUBB2A, HERPUD1, MID1IP1, CRELD2, PARP12, WSB2, PGK1, ACADVL, CD63, SDF2L1, IFNAR1, MYD88, CHMP2A, DNAJB1, PITPNC1, SERPINB8, IGFBP3, GPKOW, MALT1, GPI, KLF6, ORMDL2, SCN1B, MOCOS, CBX4, FAU, ENO1, CHML, EAPP, TOR1A, USB1, SLC1A5, B3GNT2, PSMB8, LRP8, HAX1, DDX49, UTP3, TXLNA, SLC25A12, WWTR1, HIGD1A, ETS1, MT1X, ABCC4, HPCAL1, GDI1, ALAS1, LPIN2, PTTG1IP, COPE, AGA, SLC50A1, LSG1, CDC42SE1, DENND4A, SLC25A37, AVPI1, BECN1, VAMP5, LPCAT1, SAV1, INPP5F, MANF, IRF2, ASXL1, CHSY1, RRP7A, SLC39A6, DEGS1, PNMA1, IGSF3, PDE4DIP, TMED9, NECAP1, FAM234B, TNIP2, HDAC4, DECR2, MANSC1, MAFF, USE1, PLPP1, YOD1, SLC25A28, CLIP1, PNPLA6, KIAA0930, LMCD1, SLC33A1, RNF19B, DIS3, NPC1, LDHA, PAFAH1B3, LMAN2, NOTCH1, DDIT3, IL10RB, CDIPT, IFIT5, SNRK, GCNT1, PHLDA2, MMD, ANXA7, EDEM1, PREB, ADORA2B, STX8, CDC25B, MAP2K1, MTRF1L, AFF4, DAZAP2, CAST, ZDHHC13, S100A4, PFDN5, GPRC5A, GIPC1, PAPSS2, PIH1D1, CYP1B1, MPC1, CTSO, CSGALNACT2, A4GALT, GRPEL1, CD59, DDRGK1
2. Down: EHHADH, WEE1, METTL7A, NAV2, PECR, MTSS1, BEX1, DPP4, ATP2B1, TOB1, FRY, CALD1, DHFR, MAP4K4, ID3, PHYH, NET1, RBL1, SOCS6, DENND5B, ATP10D, STMN1, TARBP1, TNFSF4, ALDH3A2, ZNF43, CDK6, PIK3R3, CHKA, ALDH7A1, GIPC2, LSS, HMGCR, PRKAB2, TAGLN, SLC20A2, ATP8A1, RBMS2, FOXO4, HDAC5, SLC29A1, DAPK1, MAP3K1, CREB3L2, TSPAN7, HIBCH, TP53, NKTR, PTGER4, ANXA4, RHOB, FOXN3, TRAF3IP2, SLC25A40, ZNF682, ZNF85, ALAD, ZNF248, ZNF93, ZSCAN2, XRCC1, RCAN1, UCP2, PGAP1, SP4, FAM111A, LPXN, CCSER2, ANKMY2, AZIN1, MEGF9, SOX4, MPHOSPH10, PHLDA3, PLCXD1, TMEM135, RMI1, USP6NL, N6AMT1, KLF12, RBM4B, CTSH, RNF38, GADD45A, CDKN3, CERS6, PRKCA, HMGCS1, CCNG1, PKD2, ZKSCAN3, RECK, DSE, OSBPL3, SPDL1, ALDH1B1, ZNF426, ZNF45, EPHX1, MRAS, RGS12, TSPYL4, PHLPP1, ZNF184, CREB1, BARD1, BCKDHB, ZNF211, RAPGEF6, HIPK1, MAGED2, UBL3, MTMR10, ALDH5A1, TUFT1, DLG3, TRIM24, PCYT2, MRS2, TFDP2, FCHSD2, HMMR, PHKB, NT5DC3, NCOA3, SRD5A3, FAM118A, MTR, HELLS, EVI5, CCNB2, RBM41, MPP5, POGZ, AP3M2, LUC7L3, MTMR4, AGPAT3, ARHGAP10, NASP, MYH10, LYST, ZKSCAN1, GPSM2, DSN1, DZIP3, USP3, CSRP1, RASSF4, ZSCAN12, MYO1D, SLC11A2, DHRS1, CLASP2, TULP4, RAB23, BCAT1, LRRC8D, OTUD3, PTBP2, PIP4K2B, PKIA, APPL2, PDLIM1, QPCT, DEPDC1, SNN, ZNF614, FOXO3, MBIP, FRS2, HHAT, FOXRED2, KHDRBS3, ZMYM5, SLC12A6, MIS18A, PPP2R3A, SSBP3, TNNC2, DGCR2, MKI67, KAT7, CBX1, EHMT2, GSTA4, MKKS, MDM2, CEP350, TLN2, ADD3, UBXN2B, SLC16A4, GATM, ASTE1, PRRC1, TRIM5, CTNNAL1, EPM2AIP1, FGFR4, SKP2, CENPC, ABAT, LANCL1, PDE8A, DBF4, ZNF428, VWA8, UBR7